# Carboplatin-5 mg/kg in Saline-Rat-Kidney-5d

Organism: Rattus norvegicus
Source: Enrichr library DrugMatrix
Set type: genes differentially expressed in rat or human cells and tissues after a compound
Resource: https://ntp.niehs.nih.gov/drugmatrix/

Up-regulated or higher (310):
Aadat, Abcb6, Acaa1b, Acaa2, Acadl, Acadvl, Acox1, Acsl1, Adam10, Adh1c, Adi1, Adora3, Adtrp, Agtrap, Ahcy, Akr1b1, Aldh3a2, Amacr, Ankrd13c, Anp32a, Anxa1, Apcs, Arf5, Atp1b3, Atp5f1d,
Atp5pb, Atp6v1a, Azgp1, Bbs2, Bdh2, Bsg, Btbd1, Calm2, Calm3, Capn15, Cbs, Cbx6, Ccl6, Cd63, Cdc42, Cdc5l, Cdh1, Cdkn1a, Cela1, Ces1c, Chpt1, Churc1, Cib1, Clcnka, Clp1,
Clta, Cltrn, Cmbl, Cnnm3, Cnppd1, Cops4, Cox18, Cox5a, Cox7b, Cpt1a, Cr1l, Crot, Crym, Ctbp1, Ctsf, Ctsh, Ctsl, Cubn, Cxcl11, Cxxc5, Cyb5a, Cyp2e1, Cyp4a8, Dao, Dcn,
Ddc, Decr1, Dhrs11, Dhtkd1, Dmgdh, Dram2, Egf, Ehhadh, Eif5, Emc3, Enpep, Epcam, Ephx1, Ephx2, Eps8l2, Erlin1, Ermp1, Esd, Ethe1, Faap24, Fbxw11, Fcf1, Fh, Fkbp1a, Fmo1,
Fmo5, Ftcd, Fth1, Gadd45a, Gamt, Gars1, Gchfr, Gclm, Ghdc, Gk, Glyatl2, Gnmt, Gpx3, Grpel1, Gstt3, Gtf2h5, Haao, Hacl1, Hadhb, Hand1, Hbs1l, Hmg20b, Hmga2, Hnrnpk, Hprt1,
Hspa8, Ibsp, Id3, Igfbp5, Il33, Inhbe, Inmt, Ip6k1, Itgb1, Kiaa1191, Klk1b3, Kti12, Lamp2, Lamtor1, Ldha, Ldhal1, Lrpap1, Lrpprc, Macrod1, Maf1, Mal2, Map3k12, Marchf6, Mat2b, Mccc1,
Mecom, Med25, Mfn2, Mgll, Mgst1, Mpc1, Mpnd, Mpst, Mrps5, Mrps7, Mtarc2, Naxd, Ndfip1, Nedd8, Nek7, Neurl2, Nfe2l2, Nipsnap1, Nit1, Nlgn2, Nme2, Nptxr, Nr1d2, Nr1h4, Nrbp2,
Nudt4, Olfml1, Oplah, P4hb, Pacc1, Pan3, Pbld1, Pck1, Pdia3, Pdk2, Pecr, Pgam1, Pgrmc1, Phb2, Pip4k2c, Pklr, Plat, Plau, Plekhb2, Plpbp, Plpp2, Pnpla2, Pnrc2, Pold4, Pole4,
Polg2, Popdc2, Ppfibp1, Ppm1b, Ppp1cb, Prodh1, Prpsap2, Psma1, Psmb7, Psmc1, Psmc5, Psmd11, Psmd6, Ptcd3, Ptger3, Pttg1ip, Pxmp4, Rab11a, Rab11b, Rab5if, Rack1, Ranbp1, Rap1gap, Rbis, Rbp1,
Rbpms2, Rfk, RGD1564906, Rheb, Rmnd5a, Rpl10, Rpl32, Rpl39, Rps20, Rps6, Rps8, Rpsa, S100a16, Sdcbp, Selenbp1, Serpini2, Sert1, Sf3b2, Slc13a2, Slc22a12, Slc22a5, Slc25a10, Slc25a20, Slc25a25, Slc25a3,
Slc27a2, Slc31a2, Slc38a3, Slc3a1, Slc45a4, Slc4a11, Slc4a4, Slc6a12, Slc6a18, Slc7a12, Smad5, Snx3, Sostdc1, Spcs3, Spp1, Srsf11, Srsf5, Ssna1, Stk38, Stradb, Suclg1, Sulf2, Sult1a1, Swi5, Sypl1,
Tacr1, Tacstd2, Tbca, Thada, Tmbim6, Tmed4, Tmem150a, Tmem176a, Tmem252, Tmem50b, Tmem82, Tmt1a, Tpt1, Tsen34, Tspan12, Tspan3, Tspan8, Tst, Ttyh3, Tubb4b, Txnip, Ube2b, Ubl3, Ugdh, Uhrf2,
Umod, Upb1, Vdac2, Vdr, Vnn1, Vps51, Wbp2, Wdr13, Wls, Xylb

Down-regulated or lower (290):
Psme1, Cox19, Slc22a18, Agxt2, Igsf11, Sdhb, Gspt1, Chmp5, Taldo1, Snx6, Grn, C1h11orf58, LOC690109, Rnps1, Prxl2b, Gng13, Cndp1, Iah1, Espn, Ldhd, Tmem256, Eps8, Bach1, Krt7, Etnk1,
Rpl6, Lactb2, Slco1a1, Dusp7, Calml4, Me1, Comt, Pabir1, Cxcl12, Cx3cl1, Uqcrh, Slc22a1, Trak1, Hadh, Kcna2, Tceal9, Tsc22d3, Coa5, Tpm2, Podxl, Odc1, Herpud1, Ncbp1, RT1-Da, Slc39a8,
Ndufb7, Lgals3bp, Hopx, Gucy1b2, Paxx, Msrb1, Psmd2, Psph, Glod5, Rpl23, Rps19, Aifm1, Stat3, Cfl1, Prdx2, Wdfy1, Babam1, Slc37a4, Hspbap1, Dcxr, Csde1, Cuta, Psat1, Pgap6, Klf9,
Cyp2c11, Khk, Atp5f1a, Tmem39b, Mrpl53, Tsku, Slc2a5, Cryab, Ndrg1, LOC685548, Dus1l, Mrpl28, Cisd1, Sod1, Nit2, Spsb1, Akr1a1, Mgat4b, Atp6v0e2, Dusp2, Glul, Galm, Hmgn1, Atp5po, Smpd1,
Zfp36l2, Ehd1, Hp, Slc19a1, Mrpl45, Rnasek, Tagln, Phpt1, Ndufaf8, Trim28, Txn1, G6pc1, Nr0b2, Ndufb11, Tsc22d1, Acsm2, Ppp1r12c, Pcolce, Fmo3, Bag3, Ostf1, Sparc, Crem, Atp5f1c, Col6a3,
Samm50, Tmed9, Pdcd6ip, RGD1561181, Nat8f3, Eif4e2, Arl2bp, Gldc, Thnsl2, Tln2, Kmt2b, Tfrc, Tff3, Acat1, Zfp354a, Fkbp5, Grhpr, Mrps33, Psmd4, Tagln2, Prodh2, Cstb, Selenof, Mif, Ceacam9,
Eef1b2, Ran, Col4a1, Ndel1, Ola1, Prph, Pcca, Btf3, Ndufa3, Cops6, Tmlhe, Slc25a33, Bmal1, Selenop, Depp1, Itm2c, Calb1, Gal, Fxyd2, Smagp, Irf2bpl, Rnf10, Akap17a, Tgm2, Lamp1,
Cycs, Hibadh, Sorbs1, Defb1, Cd74, Slc16a1, Uap1l1, Chd3, Atp5mc2, Acadm, Derl1, Tbce, Rin2, Rps11, Atp5mc3, Hexa, Atp1b1, Rab29, Manbal, Vim, Ndufs7, Abhd17c, Tcp1, Cops9, Alb,
Cisd2, Slc25a30, Zc3h15-ps3, Ndufaf7, Gpha2, UGT1A6, Rpl29, Glb1, Adss2, Eif3a, Ndufa5, Tm9sf2, Cpeb4, Idh3g, Slc6a8, Maf, Cryz, Gipc2, Aspa, Park7, Apoo, Atp5mc1, Pgk1, Akr7a3, Usp2,
Rbbp7, Trappc1, Fhl1, LOC302085, Msmo1, Fam120a, Gsta3, Banf1, Ltn1, Katnbl1, St3gal5, Snrpb, Eef1g, Gdi2, Snw1, Wdr1, Alas2, Sult1c2a, Slc49a4, Fuom, C5h1orf210, Pacsin2, Micos10, Ccdc47, Ggh,
Sumo3, Dio1, Mrfap1, Mrpl15, Gsta2, Gatm, Palm2akap2, Dpp7, Rida, Bkgd, Gclc, Rapgef5, Hspe1, Col4a5, Camk2n1, Tns1, Folr1, Crtap, LOC103690178, Lgalsl, Cux1-ps1, Fads1, Ccn2, C1qc, Rps17,
Echdc2, Gnb1, Cotl1, Fbln5, Nrep, Anpep, Flna, Sat2, Tpcn1, Rbbp6, Slc7a7, Araf, Acss2, Ybx3, Rrp7a
